# GUCY1A1

Organism: Homo sapiens
Source: Harmonizome dataset LINCS L1000 CMAP CRISPR Knockout Consensus Signatures
Set type: gene perturbation
Association: gene-gene associations by differential expression of gene A following perturbation of gene B
Measurement: gene expression by L1000 assay

guanylate cyclase 1 soluble subunit alpha 1 (NCBI Entrez Gene Database, 2982)

Increased expression (250):
CHAC1 TXLNA TYRP1 RPS4Y1 VCAM1 CEACAM5 ATP10B DSC2 CDH17 KLK10 PI3 CEMIP MAP7 SPINK4 CXCL14 SERPINB4 SPRR2B SPRR1B EIF1AY MUC2 KLK6 CALML3 NTS LY6D HEPH
FBXO11 FGFR1 FERMT1 KRT1 GPA33 KLK8 CXCL1 TCN1 FGFR3 SPRR1A SLCO1B3 TMEM176B KDM5D SERPINB3 LGALS4 DSG1 HAL SATB2 GJA1 MMP12 TFF3 DSG3 SLC7A5 HDAC1 DEFA5
LORICRIN ADO DSC1 KLK7 AREG MYO1D F2RL1 TKTL1 USH1C GPX2 MMP3 SPRR3 PRKDC GLO1 PTH2R CXADR SEMA5A REG3A DEFA6 S100A7 GATA6 LTBP1 TRIM29 SORD ARG1
KRT20 EDNRB KRT2 CXCL3 SET NPEPL1 CENPE NOX1 TFF1 TMEM176A BHLHE41 FSTL1 SHCBP1 CST1 RUBCNL KIF23 DDX3Y CDH11 SPINK5 PRKCA P3H2 EPHX3 PDZK1 TNFAIP6 SERPINB5
PCSK1 JAG1 HSPA2 ACE2 VIL1 CLCA1 FCGBP REG1B REG1A COL5A2 TNC CST4 BMP7 SLC17A3 KLK11 KLK13 XPO1 MARCKS HOXB7 ENPP4 HS3ST1 HBS1L PMEL SPON2 LSM5
PAN2 PDZD8 SPINT2 DSP GSTA4 L1TD1 DCK FKBP9 GCA HAS2 CYP3A5 BTBD3 FABP1 USP9Y LGR4 DDX5 SFN THAP12 PLS3 HOXC6 LIG1 CDC7 GOLGA8H GBA3 DUOX2
TNFRSF10B DPYSL3 ANKS1B PSAT1 CDH1 CSE1L SPATA20 CPA3 SLCO4C1 COL11A1 COL18A1 ZNF185 TSPAN8 ALDH5A1 EPHB2 TYR FBXO5 PKP1 C6orf62 PCNA SELENOP DEFB4A SORL1 TMEM14A RBBP4
TOX UGT2B17 PCCA COL3A1 CYP26B1 COMP S100A10 LCE2B RGS1 CARMIL1 JPT2 SEMA6A AMACR TP63 RUNX3 LRRC15 PTK6 TMEM158 DAXX ALCAM ACKR3 CEACAM6 CLNS1A PRUNE2 AKT3
MLANA EIF3M NR1I2 CYFIP2 COL10A1 CD99 BBOX1 OTUB2 CD200 SDC1 HAUS6 CCN4 SERPINE2 NUCKS1 FMO1 PLCB4 HSP90B1 PLAGL1 MAB21L2 TMEM38B SLC12A2 ETS2 FEM1B CRISPLD2 SUMO3
BUB3 SAR1A PLAT RXYLT1 PITX3 COL1A2 LCK GRB7 KRT6A NPAS2 HSPD1 BHMT CPOX SRSF6 CDCA4 RNF186 VSNL1 SGPL1 COL6A3 CXCL5 SPON1 SLC39A14 PLAGL2 NFE2L3 IL36G

Decreased expression (249):
LTF, SSBP2, MGP, PEG10, NUDT9, CYP1B1, H1-2, AZGP1, PRKAR2B, HSPB1, FTH1, LCP1, APOD, SFRP1, MT1G, DNAJA3, WDR7, G0S2, MT1M, MT1X, SPRED2, MT1E, IFI30, HSPA1A, S100A8,
AKAP12, CRYAB, DEPP1, GPRC5A, PLAAT4, BST2, TMT1A, PPP1R1A, AKR1C2, KYNU, TSPAN13, FABP4, GPX3, LMO3, H2BC12, ADH1B, SLPI, GNA11, PDE2A, UCHL1, PEG3, CSRP3, MEIS2, CLIC2, REEP1,
LYN, H2BC5, MT1F, NIBAN1, EXOSC4, H2AC6, RRAGD, ST6GAL1, MAN1C1, MT1HL1, PLIN2, FGF13, TFPI2, GABRP, EPHX1, TBC1D9, EFEMP1, SULT1A1, SERPINB8, UCP2, QPRT, ACSL3, DEPTOR, PDPK1, CIDEC,
AKR1C1, CHRDL1, NCAM1, IFI6, TGFB1, CDKN1A, MT1H, CYP4B1, GSDME, PDE8B, ADIPOQ, SDC2, KRT7, GALNT7, PALMD, H2AC8, IFIT1, ZNHIT1, GPNMB, CRYM, FGL2, PLK2, ESR1, EYA1, H2BC9,
RFTN1, IQGAP2, PDGFC, CHI3L1, ZIC1, TYMP, KMO, PLAAT3, PPP1R3C, ABAT, FEZ1, RTL8C, FHL1, ZNF91, PIEZO2, PLCB1, DNAJC2, SULT1A2, MT2A, EFHD1, HDAC9, SAT1, PRSS8, PDXK, FKBP1B,
ATP2A3, NXN, C4BPA, H2AC25, PAM16, FUCA1, BTG2, STAT3, PLPP3, NPY, ARPP19, ISG15, BLNK, SLC25A4, ZNF423, NQO1, GADD45A, NCDN, DUSP5, LIMCH1, CHST2, KCND3, ST3GAL5, EIF5, G6PD,
SCPEP1, SGCE, MBD2, MAOA, CYBRD1, SOBP, VAPA, KRT23, TBC1D8, PFN2, PPP1R7, EMP3, TGM2, ADCY9, ACSL1, PLIN1, ARHGEF6, STK26, MAOB, VPS37B, SORBS2, GYG1, S100A9, NRGN, GPX4,
MYBPC1, TXNL1, FIS1, RTN1, CP, AGR2, NAMPT, SETBP1, VTCN1, PLOD2, HACD1, P2RX5, C1orf54, PRKCZ, SRPK2, ID3, LDB2, KRT17, EHD1, NADK, CHI3L2, IL1RN, HLA-DMB, RGL1, SOD2,
FAM117A, PLK1, LSM7, DEF8, HSPB8, MNAT1, SH3BGRL, RHOD, F3, ENC1, DPT, DES, NUPR1, MSMB, SIDT2, MLLT11, HOXB2, MFAP5, DCN, STARD13, CADM1, ABCA8, GRINA, CYB5R1, IGFBP5,
ALDH1A3, RTN2, GLRX2, CTSH, GARS1, C3, SERPINA3, ARPC1B, HOMER3, NBEA, EMC3, PENK, AMDHD2, DHRS7B, INPP4B, SORT1, DNAJB2, TEX10, GNAS, CRLF1, FOXD1, PGAP6, CCL5, POLR2E

Link: https://ncbi.nlm.nih.gov/gene/2982
